# GSE169155 6 V 7 ACETAMINOPHEN MOUSE

Organism: Mus musculus
Source: Enrichr library RummaGEO DrugPerturbations 2025
Set type: genes differentially expressed after treatment with a drug or compound
Resource: https://rummageo.com/

Up-regulated or higher (7):
- Dnah10 (dynein, axonemal, heavy chain 10)
- Gpr55 (G protein-coupled receptor 55)
- Pnma2 (paraneoplastic antigen MA2)
- Ppp1ca (protein phosphatase 1 catalytic subunit alpha)
- Sh2d1a (SH2 domain containing 1A)
- Slc7a13 (solute carrier family 7, (cationic amino acid transporter, y+ system) member 13)
- Vsig8 (V-set and immunoglobulin domain containing 8)

Down-regulated or lower (5):
- Dlk1 (delta like non-canonical Notch ligand 1)
- Hdgfl1 (HDGF like 1)
- Mctp1 (multiple C2 domains, transmembrane 1)
- Spag17 (sperm associated antigen 17)
- Ddx4 (DEAD box helicase 4)

Study: GSE169155
